rofecoxib-251
Homo sapiens, Harmonizome dataset CMAP Signatures of Differentially Expressed Genes for Small Molecules

Set type: small molecule perturbation
Association: gene-small molecule associations by differential expression of gene following small molecule perturbation
Measurement: gene expression by microarray

Increased expression (98):
ICAM1, WIPF1, GAS2L1, EPOR, PLXNB3, MGC2889, RNFT2, GPR3, SERPINE1, L1CAM, CASR, ZNF335, CASP10, CCDC87, CDK10, FKBP8, ZFP64, RNF41, TSPAN32, HOXC5, BRF2, PYCR3, LTK, TRMT2A, FEZ1,
UTY, TXNL4A, KIFC3, NUDT4, RIPOR1, ASIC4, RMND5A, NXF2, IGHG1, PAX1, RASA3, ENO2, CARTPT, KAZN, ARHGAP45, TMEM140, TESC, CXCR6, INPP4A, ABHD2, GYPB, GIMAP5, COX4I1, NR4A1, MAPK8,
MDC1, ZBTB7A, FOSL1, FOXRED2, BIN1, ACADS, TRAPPC12, FRMPD1, PPP1R10, CCKAR, ZNF184, ORC4, GUCY1A2, KDM8, HSPA6, GNB1L, LTBP4, GLS2, PLAAT2, PDXK, SLC22A17, MLXIPL, GLRA2, PYGM, LMTK2,
ESR2, HPS1, P2RY11, ALPK1, SLC30A5, ING1, ATXN8OS, DUSP2, CEP170, CHRM5, FAM107A, WT1-AS, GAL3ST4, CD6, GIT2, MAGEA5P, ATG13, FN3K, CPT1A, RPL10L, NAB2, PPIL2, TICAM1

Decreased expression (98):
AFM, AGPS, AIRIM, APOLD1, ATP8B1, CAV3, CCDC71, CCR4, CCS, CDKL3, CEP41, CHRNB2, CLPS, CNTN1, CYP26A1, CYP2B7P, DMBT1, DPP6, EGR2, EXOSC9, F3, FAM110D, FBXO22, FGFBP1, FKBP10,
FOLR3, FTCD, GFPT2, GMEB1, GPR21, HERC6, IFI27, IFIT2, IFT22, IRF8, KCNJ2, KDM5D, KIR2DS1, KRABD4, LHX6, LOC100127972, LPAR6, LRCH1, LRP2, MAGOHB, MAOB, MEIS2, MFGE8, MTERF4, MYL1,
MYOC, NAP1L2, NEIL1, NELL2, NME5, NMNAT2, NOTCH4, NPL, NPTX1, NR1I3, PLA2G2A, PLVAP, PRAMEF12, PRMT8, PRND, RCAN2, RDH5, RDH8, REM1, RFPL2, RHOH, RNF141, RNF186, ROBO1, SERPINA6,
SERPINA7, SERPINF2, SLC17A9, SOX21, SPIB, SPP1, SPTBN2, ST7L, TAF15, TLN1, TM7SF3, TMEM53, TMSB4Y, TSPAN15, TSPAN7, TUBG2, UGT8, USP6, ZBTB44, ZC4H2, ZNF23, ZNF484, ZNF623
